Independent risk loci, PMC3907334 (Table1)
Homo sapiens, Enrichr library Table Mining of CRISPR Studies

Study: PMC3907334
Set type: hits from tables of published CRISPR screens

Genes (50):
KRT8 PCAT19 TNRC6B THADA LDAH VDR TUBA1C SPINT2 KLK3 HNF1B FOXP4 SLC22A3 RFX6 IGF2 ZBTB38 KLF5 HOXB13 PKHD1 VPS53 CTDSPL ZNF652 PACSIN2 CCND1 PAWR LMTK2
IGF2R FGFR2 HAPLN1 TET2 EHBP1 MDM4 LILRA3 COMMD10 BIK SQOR CHMP2B KLF4 JAZF1 PLOD2 MIR548AS ITGA6 PDLIM5 RPL23P8 GGCX CTBP2 LPCAT1 FGF10 TERT DAB2IP GATA2
